Organism: Homo sapiens
Source: Enrichr library Sciplex Drug Perturbation Signatures 2025
Set type: genes differentially expressed after treatment with a drug or compound
Resource: https://jaspar.elixir.no/

Up-regulated or higher (499):
IMMT, TSLIG1, NAV2, SCAMP2, AGR3, ABAT, MIA3, HSPA9, ACSS2, PSD3, PHACTR2, PGCKA1, TRIM24, MYOF, KTN1, CRY1, WDR37, FERMT2, ARHGAP5, EFCAB14, NELFA, AMIGO2, PPM1L, ABCA12, ZDHHC7,
ACER3, NR4A3, TOB2, PTMS, SERINC5, ERBB4, ZMYND8, TASOR, IER5L, ULK1, PPFIA1, CAPN1, GULP1, TPT1, SLC19A2, STARD10, PPP1R15B, S100A10, FXYD3, BCAS4, PLXDC2, BRD3, PPP1R13B, SPOPL, TMF1,
STAG2, ATXN2, SLC2A13, ANKRD12, SMARCC2, ITGA3, H2BC8, CLIP1, MSMO1, ARL3, SLC25A1, KLHL13, PSMD4, DHCR24, CPEB2, ATOSA, TINCR, DAG1, GSTM3, VPS13C, TENT4B, CTSD, HSH2D, TRRAP, SYAP1,
CCDC83, MLPH, SLC9A1, TOPORS, TACSTD2, NAA40, FOXA1, RPL18A, SLC25A13, TSPAN12, GPR137C, SEC24D, RAPH1, KDM7A, STRN3, ADRA2C, PLCXD3, GPC6, AP4E1, DBI, NFE2L2, BCAR1, CLU, FDPS, CAP1,
GNGT1, FGF12, CCSER1, PCDHB16, YWHAZ, HNRNPUL1, HNRNPU, CEP350, GREB1L, KCNK2, FHIT, TEX14, PRKG1, MAP3K2, TBC1D9, YBX1, MYH10, USP32, UBE2B, CLDN3, CDYL2, ILRUN, PHTF2, BAG3, MAL2,
H2AC6, CREBBP, OSBPL11, RABEP1, TRPM7, MAPK6, SFTPA2, SLC26A2, SLC33A1, WDSUB1, SLC29A2, TAX1BP1, CLIC4, H4C8, SYMPK, FOSL1, ICMT, KRT19, CCSER2, TLE5, DIP2C, ITGAV, NFE2L1, AMBRA1, ENTREP1,
ARHGEF28, ADCY1, HERC1, CEP15, NCOA3, ATP5F1A, SETD3, DHCR7, BACE1, SCD, AHNAK, HMGCR, B3GALNT1, VWA8, MED12, VPS8, NINJ1, FDFT1, OSBPL8, CGN, TAF13, PLOD2, SMG6, TAF4, LMNA,
PSME4, PANK3, SLTM, BCAS3, CACUL1, SLC9A7, MYO5A, PLEKHA6, RDX, GNS, XBP1, ASXL2, MGP, SH3D19, F11R, LURAP1L, LGALS3BP, THSD4, OPHN1, H2AZ2, GNB2, PARD6B, CLOCK, BCAS2, TUBD1,
ANP32B, SETX, PCSK2, HEATR5A, SKP1, TAOK1, RAD23B, CORO1B, FLYWCH1, NHSL1, ATP1B1, NRP1, EXOC6, ANKRD11, LMBR1, DRAM1, HEXA, UBL3, GNAS, FAF2, AARS1, MYH9, NCOR1, RHOBTB3, CFAP161,
KIAA0319L, SRPK1, HEATR6, KRT8, UBE2D2, ANK3, RBM6, CD164, LTBP1, ARHGAP32, SPTSSB, TFAP2A, GOLGB1, KPNA1, ANKRD26, FASN, CMYA5, FLII, MUSK, SHB, SLC38A2, IFI6, SLC38A1, CHD3, WWP1,
GAN, GATA3, NAALADL2, CEMIP2, MYO9B, ABCC5, HOOK2, PACS1, TOB1, PPP6R2, DDX5, LPCAT3, IGF1R, ERRFI1, ATG14, NFAT5, ATP6V1G1, NR4A2, ATP6V1C1, CFH, TERF2, ACTN4, SLC39A3, S100A14, BMERB1,
PSMB5, ETF1, NR4A1, KIDINS220, CSRP1, DMWD, MAZ, TPM4, HAGH, DAPK3, SCAF11, TBCE, AFF1, VIRMA, FTL, HMGCS1, CERT1, PRXL2A, DCAF6, ITPKC, OSGIN2, SLC25A25, GRN, RGS6, KRT18,
ATRNL1, GSN, UGDH, ATRX, RAB29, MAP3K3, PALLD, BCKDHB, GALNTL6, UBL4A, RUNX1, CTNNA3, ATP8B2, LITAF, CHKA, ID2, CERS6, FTSJ3, SMG5, TRIM37, ESYT2, POLR2B, MDGA2, SOS1, DNAJC13,
SLC35E1, FUT8, GPX4, PIGX, TNRC18, SGMS1, MAP3K7, RABGAP1, QPCTL, SLC2A6, UBN1, LPIN1, RHOD, NPLOC4, JAK2, PERP, FBP1, SLC7A6, KDM2A, PIAS1, LDLR, CALCR, SLC11A2, NPC2, LPGAT1,
NAA15, PTTG1IP, NMD3, TAPBP, SLC25A36, CCDC186, FLVCR2, RAMP1, SREBF2, SMC3, PPM1D, ANXA2, RALGPS1, SQLE, DSCAM, GLUL, ADAR, MIDEAS, RHEB, EEIG2, RRBP1, NPTN, RDH11, HMGN1, GRAMD2B,
CNPY3, MMP16, GPHN, STX12, VMP1, GDNF, MECOM, KIF5B, STK38, PTK2, DYNC2I2, JUN, LONP2, RERE, ALCAM, AK1, CDC42BPA, SORCS1, DNMBP, MSI2, EXOC2, AKAP8L, TMEM150C, KDM5B, H2BC5,
OGDH, ACLY, TSC22D1, LYPD6B, UGCG, MGLL, CST3, G3BP1, HECW2, TRERF1, ADAMTS19, SIPA1L1, SLC6A14, MALRD1, PSMA7, SORT1, NRG3, PRUNE2, SLC9D1, SOS2, AHCYL1, DHTKD1, RHOB, FTH1, PPM1E,
TRAFD1, SEZ6L2, ACBD3, CKAP4, CHFR, ST7L, TBC1D12, MFGE8, JUND, TUFT1, EEF1A1, SEPTIN9, CNNM2, MPZL3, SPIRE1, MAVS, CDPF1, PGM2L1, ASAP1, YTHDF3, DSTN, POU2F1, PSMD2, ELOVL2, H1-0,
TMEM184A, ANKRD17, CAMKMT, GNA11, PDCD4, ARHGAP12, SLC39A6, FAM107B, TMEM178B, QPRT, AKAP9, ACTN1, SPINT2, BRD2, TBX2, IP6K2, CERS2, MVD, PKM, TAOK3, SMIM14, ITPRID2, AXIN1, PTPRK, PJA2,
INSIG1, BASP1, KMT2E, RNF114, TIMP3, GSPT1, IDI1, CTNND1, ATP2B1, FAM174C, KLHL24, ATP6AP1, IQGAP1, HYOU1, ERG28, EIF3A, GRINA, GGA3, NEDD9, PDZRN3, CDH18, EZR, ITM2C, TFRC

Down-regulated or lower (499):
WWC1, NPAS3, MCM4, PCSK6, HSP90AB1, RPL36A, TP53, RPLP1, DGKH, TFDP2, RREB1, AGAP1, SMC5, CDIN1, STX8, LCORL, P4HB, CCDC88C, RPL35, XPO1, CELSR1, MAPK1IP1L, RPS29, SMAD3, MAP4,
MTMR1, TCF12, ZNF148, CA8, CCNI, CADM1, PARP4, GABPB1, ILKAP, LARP1, NT5C2, KCNK6, SMARCA2, CTNND2, PITPNC1, UBR2, SIN3A, ABL1, RAD51C, CCDC125, NCAPG2, BMPR2, MYL6, UBE2G1, VPS13B,
MARK2, ZFP36L2, PPP1R13L, EPS15L1, LOC112694756, RAPGEF1, EZH2, ARB2A, GTF2I, CDC123, MEF2A, SULF2, MGMT, DSPP, SCARB1, ANKRD28, NOP56, RAB22A, SKA2, NR2F2, PUM1, TRPS1, VEZT, FLNA, RPS4X,
PSMD12, USP9X, SIL1, SPTBN1, ZNF106, BTN3A3, AFAP1, PRIM2, HIPK2, HUWE1, KATNIP, ATP5MC1, UBE3C, RTF2, TMEM164, CYBA, ABHD2, ZKSCAN1, AGR2, RBM39, WDHD1, TAF15, ABR, JMJD1C, RPS11,
MECP2, SVIL, HELZ, RPS19, NECAB1, CMSS1, NRIP1, GEN1, ENOSF1, AP2M1, ESR1, ILF3, FGD4, SNRPD3, ARID1B, RANBP17, MRTFA, LARGE1, TPD52L1, CARMIL1, RPL13A, RPL32, FBXL17, ZNRF3, GNAQ,
CBX5, PPHLN1, TMSB10, UNK, PMEPA1, RPS17, IGFBP5, EVL, HDGFL3, NTN1, KDM3B, SLC24A3, WAPL, ASAP2, XRN2, TPI1, HNRNPC, RPS16, CENPB, GSE1, TMTC2, H3-3B, CYRIB, ARIH1, CBFA2T2,
FAU, EYA2, RPS8, SPPL2A, CXXC5, RPL39, RRM1, PCBD2, MYO1E, SRSF4, WRN, CDC42SE2, RPL30, ZNF75A, ACTG1, BMP7, RPL8, RPS21, ELAPOR1, FANCI, DFFA, TFF1, RAB31, KMT5B, SDK1,
MAP4K5, NCAPD2, EHBP1, NUP153, SIPA1L3, SF3B3, TNPO3, GFRA1, MYO5C, USP34, PFKP, USP8, SEC22A, TXN2, ICA1, ADGRG6, NSMCE2, UBE2E2, BAIAP2L1, PPP6R3, VAV3, PLEC, GNA14, TLN2, XPO6,
ZRANB3, ATAD2, RPS15A, ADI1, CELSR2, USP13, RPSA, SGCG, METTL15, GLG1, PTPRE, FAF1, SNRNP70, HM13, CBX3, SETD5, HSP90B1, TOMM20, CDT1, IMMP2L, CUEDC1, BMPR1B, NIPAL2, SHANK2, SUCO,
TRAP1, RPRD1A, APBB2, ATXN1, TNPO2, ST8SIA6, COL18A1, RAD51B, PPP4R3A, ADNP, CD81, AVL9, BRCA2, SIDT1, TASP1, MAP3K20, BRIP1, SYTL2, HSP90AA1, RSRC1, CENPP, LAPTM4A, EIF5AL1, VAV2, MAST4,
EIF3E, PRKCE, TPD52, PCDH7, CDC73, TMEM44, BICD1, PIK3CB, BDP1, WWOX, MED13L, SND1, XRCC5, PUS7, PTPRF, SSBP1, ST8SIA4, RPS3, NCOA2, MARCKS, SPATA17, POTEF, SLC16A6, EPRS1, ANAPC5,
SMURF1, MBNL1, RPL10A, KMT2A, MYO6, PDXK, TEAD1, CA12, TGOLN2, AGO2, RPL29, PKP4, TRIM28, KHDRBS1, BRCA1, NF1, CCND1, YWHAB, SNRPB, POLR1D, SPNS1, RACK1, TTC28, SCFD2, RPS5,
RPS25, TNRC6A, VPS72, FAM174B, PTBP2, ARPC2, VAPB, R3HDM2, HMCN1, SLC12A2, THRB, CPA6, IRF2BPL, BLM, PPM1G, SPRED2, RPS6, RPS27, CDC42BPB, MCCC2, ELOF1, TCF7L2, LRRFIP2, STYXL1, PRKDC,
RAB40C, APPBP2, FZR1, ZNF217, RPL37A, MRPS18B, CCDC170, BSG, ATP8B1, CSNK2A2, NUCKS1, MAGI3, MARK3, DLG1, TMEM64, SACK1B, SCUBE2, KIF13A, BCL2, DDX6, TUBA1B, PKN2, WDR33, TOPBP1, TLE1,
SRRM2, UBA2, OSBPL9, TTC3, PDE8A, PRR11, TANC2, FANCC, MAP2K4, TSEN2, GPRC5A, ASCC3, SMG1, UTRN, CMIP, TUBB, FUS, BRWD1, ENO1, ACTR2, RPL15, PTPRA, ZNF652, SMARCA4, TMCC1,
PTPRG, AKAP13, NFATC2IP, RPS18, DCAKD, LDLRAD4, UBTF, SYNE2, MARCHF6, TIAM1, FMN1, GTF3C2, PARD3, RPL18, DPY19L4, TCF25, MKI67, ATRAID, ACAP2, PRKCI, BCAS1, RPL37, RPS2, DOCK1, THADA,
CTNNA1, EMP2, MRPL13, PDIA6, RPLP0, RNF216, DHDDS, APP, PPP3CA, NPNT, ZC3HAV1, MYO10, RPL23A, TMOD3, SPIDR, ATG7, RABGAP1L, PFN1, INTS2, TBL1X, GREB1, TBCD, HACD3, RCOR1, OGA,
FOXO3, YWHAE, HS3ST3A1, IREB2, ARSG, SUCLG2, CSE1L, APOD, RPL11, HELLS, SMYD3, R3HDM1, RBM25, VPS45, CPT1A, LRP1B, LYPLA1, CNOT4, PIEZO1, SASH1, CLTC, NARS2, CACNG4, YLPM1, NCAM2,
HLCS, ITFG1, JARID2, RPL34, KAT6B, LMNB1, PLCB1, MAP3K5, EPHA4, CSTPP1, FNBP1L, GATAD2B, FCHSD2, PPP1R12A, CAPNS1, SEMA3C, NEDD4, EPCAM, GAPDH, RBL1, DIP2A, PCCA, UVRAG, RERG, RPS10,
ATP9A, SENP6, ZFHX3, RPL28, DCAF7, FBXO42, NEBL, YY1, RPS14, SLC7A2, COA1, COX8A, ARID2, MDM2, TMEM131, GRHL2, RGS3, GMPS, BPTF, PAWR, REPS1, BCLAF1, NRCAM, LARP4B

Set: MCF7 UNC0631 10UM 24H
